Set: LJP007 A375 24H-NVP-BGT226-1.11
Species: Homo sapiens
Database: Enrichr library LINCS L1000 Chem Pert
Set type: genes differentially expressed after treatment with a drug or compound
Resource: https://clue.io/

Up-regulated or higher (124):
- TUFT1 (tuftelin 1)
- SIK3 (SIK family kinase 3)
- ATF4 (activating transcription factor 4)
- TMEM45A (transmembrane protein 45A)
- NIBAN1 (niban apoptosis regulator 1)
- KRT14 (keratin 14)
- RNMT (RNA guanine-7 methyltransferase)
- GATA3 (GATA binding protein 3)
- GPATCH8 (G-patch domain containing 8)
- PPFIA1 (PPFI scaffold protein A1)
- ABHD4 (abhydrolase domain containing 4, N-acyl phospholipase B)
- KHDRBS1 (KH RNA binding domain containing, signal transduction associated 1)
- SIRT1 (sirtuin 1)
- COL2A1 (collagen type II alpha 1 chain)
- PKD1P1 (polycystin 1, transient receptor potential channel interacting pseudogene 1)
- HSPA1A (heat shock protein family A (Hsp70) member 1A)
- IFRD1 (interferon related developmental regulator 1)
- CXCL8 (C-X-C motif chemokine ligand 8)
- TNFAIP2 (TNF alpha induced protein 2)
- CCNB1IP1 (cyclin B1 interacting protein 1)
- GPRC5A (G protein-coupled receptor class C group 5 member A)
- HERC1 (HECT and RLD domain containing E3 ubiquitin protein ligase family member 1)
- TENT5A (terminal nucleotidyltransferase 5A)
- PIK3C3 (phosphatidylinositol 3-kinase catalytic subunit type 3)
- PSEN1 (presenilin 1)
- GEM (GTP binding protein overexpressed in skeletal muscle)
- ZSWIM8 (zinc finger SWIM-type containing 8)
- NFKBIA (NFKB inhibitor alpha)
- BEX1 (brain expressed X-linked 1)
- STC2 (stanniocalcin 2)
- TCIM (transcriptional and immune response regulator)
- KDM3A (lysine demethylase 3A)
- APPBP2 (amyloid beta precursor protein binding protein 2)
- KRT17 (keratin 17)
- TUT7 (terminal uridylyl transferase 7)
- HMOX1 (heme oxygenase 1)
- CBLB (Cbl proto-oncogene B)
- PNKP (polynucleotide kinase 3'-phosphatase)
- CCL20 (C-C motif chemokine ligand 20)
- PIGT (phosphatidylinositol glycan anchor biosynthesis class T)
- BMP2 (bone morphogenetic protein 2)
- PILRB (paired immunoglobin like type 2 receptor beta)
- BIRC3 (baculoviral IAP repeat containing 3)
- ICAM1 (intercellular adhesion molecule 1)
- PGGHG (protein-glucosylgalactosylhydroxylysine glucosidase)
- DDIT3 (DNA damage inducible transcript 3)
- KLF6 (KLF transcription factor 6)
- DNAJB2 (DnaJ heat shock protein family (Hsp40) member B2)
- TNFAIP3 (TNF alpha induced protein 3)
- LAMC2 (laminin subunit gamma 2)
- LOC399491
- DUSP10 (dual specificity phosphatase 10)
- XYLT1 (xylosyltransferase 1)
- POLD4 (DNA polymerase delta 4, accessory subunit)
- ARHGEF2 (Rho/Rac guanine nucleotide exchange factor 2)
- NAXD (NAD(P)HX dehydratase)
- GOLGA8A (golgin A8 family member A)
- PDGFA (platelet derived growth factor subunit A)
- IGFBP3 (insulin like growth factor binding protein 3)
- RUNX1 (RUNX family transcription factor 1)
- LAMB3 (laminin subunit beta 3)
- CD55 (CD55 molecule (Cromer blood group))
- ANKRD10 (ankyrin repeat domain 10)
- DEPP1 (DEPP autophagy regulator 1)
- PPP1R15A (protein phosphatase 1 regulatory subunit 15A)
- SNHG32 (small nucleolar RNA host gene 32)
- TSC22D3 (TSC22 domain family member 3)
- SQSTM1 (sequestosome 1)
- HMGA2 (high mobility group AT-hook 2)
- DDX42 (DEAD-box helicase 42)
- CHI3L1 (chitinase 3 like 1)
- STK38L (serine/threonine kinase 38 like)
- DLG5 (discs large MAGUK scaffold protein 5)
- STX1A (syntaxin 1A)
- HIVEP2 (HIVEP zinc finger 2)
- IGHMBP2 (immunoglobulin mu DNA binding protein 2)
- KHDC4 (KH domain containing 4, pre-mRNA splicing factor)
- CDK19 (cyclin dependent kinase 19)
- KDM5B (lysine demethylase 5B)
- IRS2 (insulin receptor substrate 2)
- KLHL21 (kelch like family member 21)
- POLR1D (RNA polymerase I and III subunit D)
- RELB (RELB proto-oncogene, NF-kB subunit)
- PIH1D1 (PIH1 domain containing 1)
- TBX3 (T-box transcription factor 3)
- SDC4 (syndecan 4)
- MMP7 (matrix metallopeptidase 7)
- LUM (lumican)
- JMJD6 (jumonji domain containing 6, arginine demethylase and lysine hydroxylase)
- ZC3H11A (zinc finger CCCH-type containing 11A)
- FOXD1 (forkhead box D1)
- SLC19A2 (solute carrier family 19 member 2)
- WIPI1 (WD repeat domain, phosphoinositide interacting 1)
- SLC16A6 (solute carrier family 16 member 6)
- ATF3 (activating transcription factor 3)
- HBP1 (HMG-box transcription factor 1)
- CHI3L2 (chitinase 3 like 2)
- SAT1 (spermidine/spermine N1-acetyltransferase 1)
- PARP6 (poly(ADP-ribose) polymerase family member 6)
- MLPH (melanophilin)
- ISG20 (interferon stimulated exonuclease gene 20)
- SLC39A6 (solute carrier family 39 member 6)
- NPIPA1 (nuclear pore complex interacting protein family member A1)
- IL6ST (interleukin 6 cytokine family signal transducer)
- HTATIP2 (HIV-1 Tat interactive protein 2)
- CADM1 (cell adhesion molecule 1)
- TOMM34 (translocase of outer mitochondrial membrane 34)
- BAG1 (BAG cochaperone 1)
- TRPS1 (transcriptional repressor GATA binding 1)
- ARL4C (ARF like GTPase 4C)
- CXCL13 (C-X-C motif chemokine ligand 13)
- MAFF (MAF bZIP transcription factor F)
- PTP4A1 (protein tyrosine phosphatase 4A1)
- OFD1 (OFD1 centriole and centriolar satellite protein)
- KYNU (kynureninase)
- HSPA6 (heat shock protein family A (Hsp70) member 6)
- SOD2 (superoxide dismutase 2)
- SOX9 (SRY-box transcription factor 9)
- LGR5 (leucine rich repeat containing G protein-coupled receptor 5)
- CTSK (cathepsin K)
- OSER1 (oxidative stress responsive serine rich 1)
- MYO6 (myosin VI)
- NRIP1 (nuclear receptor interacting protein 1)
- KLF5 (KLF transcription factor 5)

Down-regulated or lower (118):
PLPP1, NRP1, SCGB1D2, HPRT1, ENDOD1, CD93, PPARG, SLC16A1, C7, DHRS11, SCNN1A, PAICS, PLAC8, PLAAT4, TMEM176A, AK4, PIK3R1, FGFBP1, STAP1, CAV2, ADGRF5, CTSZ, ECH1, TPSB2, SORL1,
TXNIP, CDC20, PCLAF, TRIM14, MCAM, ADA2, AQP1, TUBG1, PAFAH1B3, NES, EDNRB, IFITM3, LMNB1, JCHAIN, ADI1, QPRT, TUBB, KIF20A, UGP2, PCK1, IFITM2, PRKCA, CEACAM1, ANPEP, CA1,
CCNA2, IGLL1, ADIRF, TMX1, LGALS3BP, CTSC, USP1, SKP1, ADAM9, GPX3, IGHM, RGS5, TYMS, ALDH5A1, CXCL12, AKR1C3, ENPP2, CFI, FASTKD3, WT1, REEP1, SLC3A1, PBK, FAM13A, PTGDS,
FAM162A, FABP1, IFITM1, CKB, PLA2G2A, ECI2, KANK2, FABP6, CD36, HOXB6, TMEM176B, CTNNAL1, SAP30, ALCAM, SKP2, CPA3, TGFBR2, PEG10, ANXA1, HNRNPA3, TMT1A, NR2F2, SPARC, FHL1, DIPK1A,
FABP4, TOP2A, C1QBP, GINS1, STMN1, DYNLT1, ALDOC, CAV1, NMU, S100A4, MAOA, PXMP2, GPD1L, SSR1, PRDX2, MLEC, KCTD12, BCHE
